# BRD-K79090631_CGP-60474_BT20_24_h_0.04_um

Organism: Homo sapiens
Source: Harmonizome dataset LINCS L1000 CMAP Signatures of Differentially Expressed Genes for Small Molecules
Set type: small molecule perturbation
Association: gene-small molecule associations by differential expression of gene following small molecule perturbation
Measurement: gene expression by L1000 assay

Increased expression (135):
RBP4 MXRA5 LTBP1 THBS4 CLGN FLRT2 GGH VIM MDFIC CYFIP2 MBP FOSL1 AQP9 COL6A1 RPS4Y1 HEBP1 NEFL H2BC5 TPD52 UQCR11 BASP1 ENPP1 PECAM1 CCL5 ITGB7
LYN RNF128 KDM5D ALB ACKR3 CPE ESR1 DPH2 NME4 PRKCB COL1A1 RBP1 ALDH5A1 SPINK1 TM7SF2 THBS1 GLUL MATN2 SYBU BEX3 SELENOP ABHD4 PCBP2 DDX3Y PGK1
CLU LOX TICAM1 ASNS TYROBP FAM162A AKAP8L GPNMB AIF1 H2BC4 SFN CCL20 HSPA13 SLC47A1 CXCL8 SLC39A8 FOLR1 MXRA7 IFRD2 HSPA1A MCCC2 ADGRG2 P4HTM IDS SERPINF1
CLEC7A TRAPPC6A BTG3 ZNF91 FAM13A TMEM158 NELL2 IL10RA EIF1AY AAMDC PSPH ZBTB18 THY1 COL11A1 CD74 REEP5 C5AR1 HLA-DPB1 PPBP CDKN1B DEFB1 STEAP1 EMX2 FCER1G TGFB1
GSTM3 TPP1 ANKRD10 DACH1 H1-2 1060P11.3 GPM6A BACE2 RARRES2 BHMT2 AP3S1 F13A1 TREM1 AGT SMYD3 PEG3 CFB IGFBP3 ASPN CTSS ENO2 SLC39A6 GCA BTG2 CCN2
GUSBP3 DST STC1 TIMP3 FZD7 RORA DUSP2 ERBB4 ATP2B1 CKB

Decreased expression (139):
ADI1 AKR1B10 AKR1C2 APOA1 APOA2 APOD AQP3 ARID4B ASPM ATF5 ATG3 ATMIN ATP2B4 AURKA C2CD5 CBR3 CCNA2 CCNB2 CD200 CD58 CDC20 CDC25B CDC42 CDH1 CEACAM5
CENPA CENPE CENPF CITED2 CKS2 CLTA CRYBG1 CTBP2 DBI DCN DKK1 DLGAP5 DLK1 DMD EED ERBB2 FA2H FCGBP FGFR2 FN1 FXYD3 GABRP GAL GATA3 GNAS
GPRC5A H2AX HEBP2 HLF HMG20B HMGCS1 HMMR HOXB7 HOXC6 HPGD HSPA8 IARS2 IGFBP4 IGFBP6 IGSF3 IL6ST KAZN KCNK1 KIF20A KLK5 KLK6 KRT15 KRT17 KRT4 KRT7
LAD1 LBR LGALS1 MAL MALL MAPK13 MEIS2 MELK MGP MMP7 MSMB MTUS1 MYBPC1 NEK2 NLRP2 NMI NNMT NRP1 NUSAP1 OAT PCNA PIK3C2B PIP PLAAT4 PLK1
PLPP3 PRC1 PRKCD PROM1 PSCA PSD3 PSMB8 PTTG1 PUF60 RAE1 RARRES1 RNPS1 S100A6 S100A7 S100A8 S100P SERPINB5 SLC25A46 SMC4 SPP1 ST3GAL6 ST6GAL1 STMN1 TCF7L1 TF
TFAP2C TLE1 TLE4 TM4SF1 TOP2A TPM1 TRIB3 TRIM29 TTK TUBB4B U2AF1 UBE2C UBE2S XIST
